Organism: Homo sapiens
Source: Enrichr library LINCS L1000 Chem Pert
Set type: genes differentially expressed after treatment with a drug or compound
Resource: https://clue.io/

Up-regulated or higher (54):
- ADAR (adenosine deaminase RNA specific)
- ADCK2 (aarF domain containing kinase 2)
- ADRA1A (adrenoceptor alpha 1A)
- AGRN (agrin)
- AKAP13 (A-kinase anchoring protein 13)
- ATP6V1D (ATPase H+ transporting V1 subunit D)
- BHMT2 (betaine--homocysteine S-methyltransferase 2)
- BNC2 (basonuclin zinc finger protein 2)
- CAPN9 (calpain 9)
- CCDC144A (coiled-coil domain containing 144A)
- CCL17 (C-C motif chemokine ligand 17)
- CCNA2 (cyclin A2)
- CD8B (CD8 subunit beta)
- CENPN (centromere protein N)
- CGREF1 (cell growth regulator with EF-hand domain 1)
- CLEC16A (C-type lectin domain containing 16A)
- COLGALT2 (collagen beta(1-O)galactosyltransferase 2)
- COPS8 (COP9 signalosome subunit 8)
- CPNE6 (copine 6)
- DENR (density regulated re-initiation and release factor)
- DHRS12 (dehydrogenase/reductase 12)
- DLEC1 (DLEC1 cilia and flagella associated protein)
- DNPH1 (2'-deoxynucleoside 5'-phosphate N-hydrolase 1)
- DPF2 (double PHD fingers 2)
- DPT (dermatopontin)
- DUSP22 (dual specificity phosphatase 22)
- ECPAS (Ecm29 proteasome adaptor and scaffold)
- EPS8 (EGFR pathway substrate 8, signaling adaptor)
- GNAI2 (G protein subunit alpha i2)
- HSPH1 (heat shock protein family H (Hsp110) member 1)
- IFI44L (interferon induced protein 44 like)
- IFT81 (intraflagellar transport 81)
- IGHM (immunoglobulin heavy constant mu)
- IL16 (interleukin 16)
- ITGB3 (integrin subunit beta 3)
- LHX1 (LIM homeobox 1)
- MELK (maternal embryonic leucine zipper kinase)
- NALF2 (NALCN channel auxiliary factor 2)
- NOLC1 (nucleolar and coiled-body phosphoprotein 1)
- NPBWR2 (neuropeptides B and W receptor 2)
- NR0B1 (nuclear receptor subfamily 0 group B member 1)
- NR0B2 (nuclear receptor subfamily 0 group B member 2)
- NR2F6 (nuclear receptor subfamily 2 group F member 6)
- NUP62 (nucleoporin 62)
- PLS1 (plastin 1)
- PMP22 (peripheral myelin protein 22)
- PMPCA (peptidase, mitochondrial processing subunit alpha)
- PNLIPRP2 (pancreatic lipase related protein 2 (gene/pseudogene))
- PRKCI (protein kinase C iota)
- RARB (retinoic acid receptor beta)
- ST3GAL6 (ST3 beta-galactoside alpha-2,3-sialyltransferase 6)
- STK10 (serine/threonine kinase 10)
- TAF7L (TATA-box binding protein associated factor 7 like)
- USP22 (ubiquitin specific peptidase 22)

Down-regulated or lower (11):
- ASGR1 (asialoglycoprotein receptor 1)
- CASK (calcium/calmodulin dependent serine protein kinase)
- DTNA (dystrobrevin alpha)
- HAVCR1 (hepatitis A virus cellular receptor 1)
- ITGA5 (integrin subunit alpha 5)
- ITGA6 (integrin subunit alpha 6)
- LSM14A (LSM14A mRNA processing body assembly factor)
- RAI14 (retinoic acid induced 14)
- TARBP1 (tRNA guanosine 2 -O-methyltransferase TARBP1)
- TUBB6 (tubulin beta 6 class V)
- ZNF821 (zinc finger protein 821)

Gene set: CPC008 A375 6H-vu0415556-1-10.0
